ULK1 knockdown 96h PC3
Homo sapiens, Enrichr library L1000 Kinase and GPCR Perturbations

Set type: genes differentially expressed after knockdown, knockout, mutation or overexpression of the named gene
Resource: https://clue.io/

Up-regulated or higher (300):
ABCA2, ABCB11, ACOT11, ADAM3A, ADAMTS1, ADH1B, ADRA1A, ADRA1B, AFF3, AGGF1, AGRP, ALCAM, ALX4, ANGPT4, AP5Z1, APOC2, APOE, ARHGAP28, ASCL2, ASMTL-AS1, ATG5, ATP2B3, ATP6V0A2, AVPR1A, B3GALT1,
BAIAP2, BFSP2, BLNK, BMP8A, BPNT1, BRD3OS, BTG4, BTRC, C22orf31, C5AR2, CA5BP1, CACNA1B, CACNA1C, CBARP, CBX8, CCAR2, CCDC134, CCDC40, CCDC70, CCDC87, CD58, CDC14A, CDK17, CDX4, CEP135,
CEP164, CHD5, CHRNA4, CHRNB4, CLCN4, CLDN14, CMKLR1, COL13A1, COL4A3, CPA1, CPLX2, CRLF2, CRYBA4, CRYBB2, CTBP2, DAGLA, DDX4, DGKQ, DLGAP2, DMRT1, DNAI1, DNAJC28, DNAJC3, DOC2B, DOT1L,
DRC11, DRICH1, DUSP21, DUX4L8, EAPP, ENTREP2, EPB41L4A-DT, EPB41L5, EPHB2, ERICH1, EVI5, FAM186A, FAM76A, FBXL18, FBXW10B, FCGR1A, FGF21, FGF23, FGF8, FGFR2, FICD, FLJ11292, FLJ13224, FNDC11, FOXD2,
FOXE3, FOXL1, FRMD4B, FRS2, FSCN2, FTL, FZD8, GDF11, GDPD5, GEMIN7, GGA3, GJB3, GLP2R, GPR32, GPR50, GPT, GRAP, GRIN1, GTPBP10, H1-1, H2AC14, H2BC14, H2BC7, H4C13, HCRTR2,
HERC6, HES2, HGS, HOXA6, HRH2, HRK, HTR1A, HTR5A, HUS1, ID2B, IER3, IFNGR2, IFT54, IGLV6-57, IKBKB, IL12B, INPPL1, IRF5, IRGC, IZUMO4, KCNA1, KCNB2, KCNH1, KCNJ4, KCNV1,
KLHL1, KSR1, LATS1, LDHAL6B, LLGL1, LMAN2, LMX1B, LOC100129648, LOC100130741, LOC100131298, LOC100134713, LOC220077, LOC79999, LPAL2, LRIT1, LRRC3, MAP2K1, MAPK9, MARF1, MEGF6, MMP17, MMP24, MTNAP1, MTSS2, MUSK,
MYCNOS, MYOZ3, NBR2, NCDN, NEUROG2, NEUROG3, NMUR1, NOS2, NOS3, NOVA2, NPAS1, NPY6RP, NR2E3, NR5A1, NUP54, OMP, OR2J2, OR2W1, OR3A3, OSBPL7, PBXIP1, PCDHA10, PCDHA5, PCDHA6, PGP,
PIAS1, PIWIL2, PLSCR2, POM121L9P, POU4F3, PPARA, PPARD, PPP1R2C, PPP4R2, PPY2P, PRAMEF12, PRDM12, PRG3, PRKCQ, PRLR, PRPS1L1, PRR34, PSPN, PYGO1, R3HCC1L, RAB30, RAB40C, RAB9BP1, RAI1, RALGPS2,
RAP1GAP, RAPGEF1, RAPSN, RASSF8, RBBP9, RBM12B-AS1, RBMXL2, RBPJL, RGSL1, RNF8, RTEL1, RXFP3, SCN11A, SCN8A, SCTR, SEMA3D, SHH, SKIL, SLC16A8, SLC5A12, SLC67A1-AS, SLC7A10, SMAD9, SMG7-AS1, SNAP23,
SOCS2, SOX14, SSTR1, ST3GAL5, ST8SIA3, SUMO4, SWAP70, SYNGR4, TAF4, TAS2R7, TAS2R8, TBC1D22B, TBR1, TBX1, TBX2, TECTA, TEP1, TEX15, TEX28, TIGD6, TLL2, TLR4, TMOD2, TNP2, TONSL,
TOX4, TRBV10-2, TRIM10, TRIM13, TRIM3, TRIM46, TSSK1B, TUB, UBE2J1, USP10, VILL, VPS53, VWA7, YWHAH-AS1, ZIC4, ZMYM5, ZNF174, ZNF235, ZNF335, ZNF355P, ZNF44, ZNF442, ZNF471, ZNF75D, ZPR1P1

Down-regulated or lower (300):
BRMS1 ZIM2 ATF7IP2 RPL23AP53 ELK1 CD6 ANKRD7 RPSA DUS2 TPRKB HTR1E KRT38 MTHFD1 ADCK2 ZNF324B IFT38 KCNAB3 HFE SNRPD1 GTF3C4 MYH15 ELAC1 XPA ARAF COG2
RASGRF1 LOC157562 MFAP3 C13ORF41 NOP14 PICK1 GPR22 LOC100506571 USP7 TNPO2 FASLG ZMYND11 APH1B SIRPB1 XPO6 AGPAT3 CYP2U1 IL21 LTN1 CYTH3 RPS3A GPATCH1 CT62 CCDC22 PSG7
ZNF586 PRAME LOC100287483 SDHB TRGV5 RRS1 NAMPT UTP20 MPP3 EXOSC7 MSH6 SAA3P SCN10A BCL2A1 FHL3 MRPL19 ZAP70 PIGO NOP16 LRPAP1 STRN UPF2 ANKRD26 RAD54B PIGC
SH2B1 PHF3 MTHFSD TIMM8A DCAF13 TIMM9 RPS24 CHD1L ARL4D ALDH18A1 ANGEL2 IL1RAPL2 BAIAP2L2 TTC13 NDUFAF5 TCL6 HACD3 HRC GPR75 PBRM1 VWA8 SNTB2 ADAM5 RPL41 PLAAT2
ADRB3 ANKMY1 PCYT1A MAP3K2 ZCCHC4 DNM1 IMPG2 CNTNAP1 ZCWPW1 ANAPC1 IFNA10 SLCO1A2 XPNPEP1 SLC9A7 UBOX5 FBRS HIF1AN CDH8 TRAF3 SNX17 CDK2 KRT35 PHF8 DCAF4 ABCE1
EMP3 TPT1 LINC02249 AP5S1 C1orf159 RPL7 RPS10 STAG3L4 NAT10 CD5 MYBBP1A RPS18 BMI1 RPL32 RPL39 EEF1A1 KARS1 TUBA8 KDM4C SLC24A2 MAGEL2 EEF2KMT SLITRK2 CD40LG TRAV8-3
PLAC4 AKAP4 TYW1 NPY2R ZNF236 XRCC1 RPS20 SPAST MGAT5 INE1 STK17A ZMYM3 CENPO SMARCC1 NCLN HUWE1 RGS10 KYAT1 LSS LBR TFAP4 PRR3 POLR2I ARMH3 LRRC41
CYLC1 POLR1G WDR33 GJD2 BRF1 CEACAM21 HTR6 MCM3AP-AS1 PRORP BRD7P3 SLC41A3 RBFA RRP1B RPLP1 SIRT5 KDSR GABARAPL3 PUF60 PRM2 RBM14 SCAP GRIP2 GLP1R MTERF3 RPLP0
CHRNE RPL13A CCNA2 MLL4 B9D1 ARIH2 RPIA PTBP1 SCN4A FANCC RPS15 FBXO22 TNS2 IGHG1 IFNA17 GDAP2 MCM3 NAA80 GIPR WDCP ILF3 IL16 RSAD1 PABPN1 ZFP64
URB1 HERC3 WDR59 LAX1 CACNG5 CD28 AKAP6 DCHS2 RPS4X SCARA3 TMEM80 KCNA2 RPL23A FASTK LOC730227 KPNB1 ENTPD2 TMEM109 TTC21B COPB2 CCNK BTNL3 LUZP4 SRR RPA1
RCAN3 C14orf93 PPIA PRDM16 FBL CEACAM3 ZNF783 AARS1 ERCC4 MKI67 CEP85 ZNF197 SPTAN1 WDR3 JMJD6 CACNA1I TLE1 GFRA3 TMEM147 ATAT1 CRX FABP2 OR1G1 PAX7 TMLHE
ATG10 MYD88 QSER1 RPS23 ELAVL2 APEH RPS19 TP63 TNP1 CTCF ZFP30 PPP2R3C SUV39H1 TEDAR GBF1 FHL5 RPL7A MKRN3 PGRMC1 OR1D2 TAF1 PRKN OR1F2P XYLB NRF1
